Exposed Different Intensities Hyperosmotic GSE138692 2
Mus musculus, Enrichr library RNAseq Automatic GEO Signatures Mouse

Study: GSE138692
Set type: genes differentially expressed between conditions of a GEO RNA-seq study

Up-regulated or higher (250):
GM10717, Cdk5r1, Ccl2, Hspa1b, Pou4f3, Pck1, Dll1, Eeig1, Arl6ip1, Plekha7, Dusp1, Cckar, Cdh1, Epha2, Amotl2, Gadd45a, Ppp1r10, Muc2, Smad7, Phf24, Rassf10, Fgd3, Ccn1, Hes1, Mast1,
Tnfrsf13b, Rassf5, Nmur1, Atf3, Socs3, A3galt2, Cdc42bpg, Gadd45g, Pdlim2, Tbkbp1, Gab1, Gem, Stra8, Bcar3, Efna2, Gp5, Myo15b, Tfcp2l1, Fa2h, Mylip, Lag3, Tob1, Rtbdn, Mfsd11, Chrm1,
Bpgm, Zfp362, Areg, Amigo2, GM10719, Nmrk2, Mecom, Gal3st2, Cbx4, Rsrp1, Aqp1, Skil, Igfals, Gngt2, Tnfaip3, Pim1, Kcnj12, GM10720, Gm5043, Traf2, Tbx21, Aqp5, Hexim1, GM10721, Runx1,
Serpinf2, Cmpk2, Neurog2, Papln, Nuak1, Ttc21a, Ier3, Smim45, Ctrb1, Cidec, Foxj1, Fat4, Sat1, Atcay, Bcl6, Gper1, Arc, Rnd3, Ubc, Ier2, Efhd1, Hbegf, Ntsr1, Tmprss7, Nr5a1,
Etl4, Ankrd10, F12, Ets1, Grm4, Xkrx, Adamts1, Stpg3, Kank4, Klf4, Sh3bp4, Dmbt1, Kcnj4, Wdr95, Ppp1r15a, Gm11735, Maf, Pnrc1, Fgfr2, Tbx15, GM10800, AI854703, Dnah12, Slc6a6, Best2,
Rnd1, Cym, Myom1, Ccdc121rt2, Colec11, Tgif1, Pecam1, Id3, Nupr1, Cplx1, Chka, Brd2, Sesn1, Lamc2, Fbxl18, Akr1b1, Ihh, Ccnl1, Gm15770, 4931414P19Rik, Fosb, Esrrb, Wsb1, Lars2, Ip6k3,
Jun, Mtrnr2l7, Cadm4, B3gnt7, Fam180a, Phykpl, Rab11fip4, Gzmm, Lmo4, Grin2c, Gstm4, 2010010A06Rik, Tent5c, Aknad1, Muc5ac, Best4-ps, Crabp2, H2-DMb2, Slc1a3, Id2, Slco4a1, Itga7, Uvrag, Egr1, Gm20605,
Cd79a, Zcchc24, Osbp2, St14, Mroh2a, Id1, Zswim6, Lasp1, Tent5b, Zfp36, Ampd3, Arhgap19, Pax8, Cldn11, Fos, Rlbp1, Ier5, Abhd18, Prph, Klhl35, Sox9, Ddit4, Gm13418, Plppr3, Edn1,
Dyrk3, Fpr2, Saxo1, Nedd9, Hspa1a, Slc4a1, Becn2, Lrrc15, Mmp25, Zscan10, Mgat3, Mgat5b, Vgll4, Znrf4, Slc9a4, Sh2b1, Skida1, Lats2, Cd79b, Grtp1, Zswim5, Muc4, Ifnab, Lgals4, Dlx2,
Nfkbia, Gp1ba, GM10722, Adora2a, Susd3, Csrnp1, Itgam, Gadd45b, Egr2, Slc5a5, Gal3st1, Gykl1, Kif27, Hpca, Adrb2, Cxcl1, Cutal, Frat2, Slc38a2, Garin5b, Fgd5, Itgax, H2-DMa, Junb, Cmbl

Down-regulated or lower (250):
0610030E20Rik, Ackr3, Adam19, Alkbh1, Alkbh4, Ank, Ap5b1, Arhgap31, Arid5a, Arl4c, Atg16l1, Aunip, B4galt5, Bach1, Bet1l, Bhlhe40, Bicra, Blcap, Brf2, C1qtnf6, Cbl, Cbx2, Ccm2, Ccne1, Ccnf,
Ccnl2, Ccser2, Cd14, Cdk17, Cemip2, Cfap43, Champ1, Chst11, Cmtr2, Cnnm4, Col3a1, Col7a1, Cry2, Cspg4, Cx3cl1, Cyb561d1, Cyp1b1, D17H6S53E, Dhx8, Dicer1, Dusp5, Dusp6, E2f3, Ece1, Efnb1,
Egr3, Entpd7, Etv3, Etv5, Exoc8, Fam167a, Fam222b, Fam43a, Fem1b, Fgf2, Fjx1, Fnip2, Fosl1, Foxc2, Foxf1, Foxf2, Fzd7, Gdpgp1, Gjb3, Gjb4, Glis1, Gnb1l, Gtf3c4, H2ac12, Hif1an,
HIST1H2AP, Hivep3, Hjurp, Hk2, Hlx, Hmga2, Hmgcr, Hps6, Iffo2, Ifi30, Il11, Il17ra, Il34, Inip, Irf1, Irf5, Irx3, Itga5, Jmjd4, Jrk, Elk3, Kctd11, Kdm6b, Klf13, Klhdc3,
Klhl26, Klhl42, Lbh, Ldlr, Lef1, Lfng, Lif, Litaf, Lmnb1, Lrrc8a, Lysmd1, Mapk8ip3, Mars2, Mast4, Mat2a, Med18, Mfap3, Mid1, Mnt, Mrpl44, mt-Co3, Mtnap1, Mtss1, Ndrg1, Nectin1,
Nfkbie, Nfya, Nipal1, Nod2, Notch2, Nxt1, Oaf, Odaph, Ovca2, Pars2, Parvb, Pcyox1l, Pdcd7, Pdgfa, Pdp2, Peak1, Pelo, Per1, Per2, Phlda1, Pigc, Pigm, Pkp1, Plagl2, Plau,
Plekhf1, Plekhg3, Plscr1, Plxnd1, Pmepa1, Polm, Ppard, Ppp1r15b, Pprc1, Prag1, Prkab2, Prmt2ip, Proser1, Ptpn22, Pxdn, Qtrt2, Rap2b, Rbm5, Rgmb, Riox1, Rprd2, Rpusd2, Rrp1b, Sack1h, Sema4b,
Sema7a, Serpine1, Sh3pxd2b, Sik1, Skp2, Slc20a1, Slc2a1, Slc72a1, Slx4, Smim3, Snhg16, Snip1, Soat1, Socs1, Sowahc, Spata2, Sqle, Srfbp1, Srxn1, Stk35, Stk40, Syne3, Tagap1, Tead4, Thbd,
Tigd5, Tmcc3, Tmem186, Tmppe, Tnc, Tnfrsf1b, Tpbg, Trib1, Trib2, Trio, Trp53rkb, Tsc22d1, Tsku, Ttll4, Tut1, Twnk, Txnip, Tyw2, Ubox5, Ubtd2, Unc5b, Usp42, Utp23, Vasn, Vegfa,
Wnt11, Xbp1, Ythdf2, Zbed4, Zbtb39, Zbtb43, Zbtb5, Zbtb7a, Zbtb9, Zc3h10, Zc3h3, Zc3hav1l, Zfp142, Zfp263, Zfp319, Zfp324, Zfp334, Zfp398, Zfp408, Zfp574, Zfp629, Zfp747, Zfp830, Zfp862-ps, Zscan20
